Organism: Homo sapiens
Source: Harmonizome dataset Carcinogenome Chemical Perturbation Carcinogenicity Signatures
Set type: small molecule perturbation
Association: gene-small molecule perturbation associations by differential expression of gene following small molecule perturbation
Measurement: gene expression by L1000 assay

Increased expression (3):
HDGFL3, PLEKHJ1, KLHL21

Decreased expression (7):
- DHRS7 (dehydrogenase/reductase 7)
- PSMD10 (proteasome 26S subunit, non-ATPase 10)
- SNX7 (sorting nexin 7)
- AKR7A2 (aldo-keto reductase family 7 member A2)
- MT1X (metallothionein 1X)
- AKR7A3 (aldo-keto reductase family 7 member A3)
- G3BP1 (G3BP stress granule assembly factor 1)

Gene list: CRCGN015_HEPG2_48H:H11
maleic hydrazide 33.1 um perturbation at 48 h in HEPG2 (Carcinogenome)
